Gene list: AB-51-WV08_10uM
Species: Homo sapiens
Database: Harmonizome dataset NIBR DRUG-seq U2OS MoA Box Gene Expression Profiles
Description: Dose=10uM, GW9508, Free Fatty Acid Receptor 1 (FFAR1;FFAR1 agonist;GPR40) Agonists targeting FFAR1 (Novartis, 11595431)
Link: https://pubchem.ncbi.nlm.nih.gov/compound/11595431
Set type: drug perturbation
Association: gene-drug perturbation associations by differential expression of gene following drug perturbation
Measurement: gene expression by RNA-seq

Increased expression (1):
- BLVRB (biliverdin reductase B)
